# PER3

Organism: Homo sapiens
Source: Harmonizome dataset CM4AI KOLF21J CRISPRi Gene Perturbation Atlas
Set type: gene perturbation
Association: gene-gene perturbation associations by differential expression of gene A following perturbation of gene B
Measurement: gene expression by RNA-seq

period circadian clock 3. This gene is a member of the Period family of genes and is expressed in a circadian pattern in the suprachiasmatic nucleus, the primary circadian pacemaker in the mammalian brain. Genes in this family encode components of the circadian rhythms of locomotor activity, metabolism, and behavior. This gene is upregulated by CLOCK/ARNTL heterodimers but then represses this upregulation in a feedback loop using PER/CRY heterodimers to interact with CLOCK/ARNTL. Polymorphisms in this gene have been linked to sleep disorders. Multiple transcript variants encoding different isoforms have been found for this gene. [provided by RefSeq, Jan 2014] (NCBI Entrez Gene Database, 8863)

Increased expression (231):
AGTR1, RRAD, C8orf48, ADTRP, PDZD9, GJB1, HBA1, SLC16A8, FOLR2, RSPO1, C19orf38, OR2B6, HES7, CD93, PDE6A, SLC5A1, FGD2, PI16, RPS15A, FABP1, MAGEA2, CRB1, PKP1, TRPV6, RAPSN,
NOTUM, MUC22, MMP20, ATOH8, VSX1, LGALS2, GRP, RPEL1, NMUR2, GPAT2, SGCG, LRRC63, GNRHR, GUCY2F, CRIP1, PRSS36, MAGED4, ANKK1, GMNC, ADAT3, LONRF2, COL15A1, WNT8B, FGF6, SLC6A18,
LOC107986837, CCER2, GPR35, F5, ARL14EPL, GATA2, GATA4, SLC22A8, LGSN, GDF9, LRRC72, CD300LF, DEPP1, CIROZ, SPEGNB, SMIM32, LITAFD, DPEP2NB, H2BK1, TEX54, CPHXL, DUSP29, RTL9, SHC4, PTH,
SASH3, RAB41, RAB44, ACTL10, LIPC, ISM2, FPR1, SLC22A16, MEP1A, FABP9, PIGZ, CCDC13, WNT11, EXOC3L1, EXOC3L4, PIWIL3, TBX3, APOBEC1, AWAT1, SCRT2, SLC22A25, COL6A6, GOLGA6L4, HMGCLL1, MYF5,
GOLGA6B, GOLGA6D, TDRD10, SULT2A1, PKDREJ, SLC47A2, TREH, CLEC4C, CBX8, CAMK2B, MAP3K19, CDHR4, RSAD2, ARHGAP20, APLNR, CNTF, OPRK1, CSTA, CRYBB3, KCNF1, NOX3, MAMLD1, CYS1, NT5C1A, CLEC1A,
LY6G6D, RIPK3, SERPINB3, OPTC, OPALIN, DRC1, ZNF835, SIGLEC15, SCNN1D, RASL11A, DRD3, APBB1IP, SEC14L3, CDK20, THBD, RAB40AL, HLA-DQA1, CEL, TF, VMO1, MAPK11, SLC15A5, LANCL3, ADAM21, MC5R,
TGM3, NELL1, TEX36, CYP2C19, PSMA8, NLRP6, ALLC, PASD1, SPINT4, TEX38, PRSS21, FAM81B, TRIM29, GALP, DBH, MRGPRX3, RNASE6, CUTA, USHBP1, RINT1, GRM8, PSD, RPL5, RRM2, MED20,
RIC3, LRRC2, RRP1B, TMEM214, ATP8B2, MED19, UBA6, ABHD5, CAV2, SLC30A5, SLC5A11, ATP13A4, PEAR1, MAPKAPK5, TEDC2, NOSTRIN, CDO1, MAN1B1, ZDHHC11B, SYCP1, GCKR, ADPRH, KLF5, GNRH1, CCDC78,
TSGA10IP, BMP2, IFT54, NUMB, ARMH1, ZNF514, DLL3, PITPNB, MMS22L, COL14A1, CD58, XYLB, NTAN1, ITSN2, MRFAP1L2, PEPD, PLS3, EPSTI1, COL12A1, ZNF595, C2, DMC1, QRSL1, SBK1, CERS1,
HSD17B11, HAPLN1, ERCC8, HMGB3, KBTBD6, HAUS3

Decreased expression (114):
- WBP2NL (WBP2 N-terminal like)
- CRYGB (crystallin gamma B)
- FGF8 (fibroblast growth factor 8)
- UCP3 (uncoupling protein 3)
- TRPV5 (transient receptor potential cation channel subfamily V member 5)
- C11orf16 (chromosome 11 open reading frame 16)
- ERICH6B (glutamate rich 6B)
- KCNE1 (potassium voltage-gated channel subfamily E regulatory subunit 1)
- ANKRD63 (ankyrin repeat domain 63)
- FABP12 (fatty acid binding protein 12)
- SPHK1 (sphingosine kinase 1)
- SLC22A7 (solute carrier family 22 member 7)
- ANKRD62 (ankyrin repeat domain 62)
- CNDP1 (carnosine dipeptidase 1)
- SOST (sclerostin)
- LOXL4 (lysyl oxidase like 4)
- SERPINE3 (serpin family E member 3)
- CAMK2A (calcium/calmodulin dependent protein kinase II alpha)
- B4GALNT1 (beta-1,4-N-acetyl-galactosaminyltransferase 1)
- GFY (golgi associated olfactory signaling regulator)
- C1orf105 (chromosome 1 open reading frame 105)
- VCX3A (variable charge X-linked 3A)
- VCX3B (variable charge X-linked 3B)
- FMO2 (flavin containing dimethylaniline monoxygenase 2)
- HBA2 (hemoglobin subunit alpha 2)
- INSM1 (INSM transcriptional repressor 1)
- SPMAP2L (sperm microtubule associated protein 2 like)
- NSG2 (neuronal vesicle trafficking associated 2)
- ZNF285 (zinc finger protein 285)
- STRC (stereocilin)
- SPACDR (sperm acrosome developmental regulator)
- PEAK3 (PEAK family member 3)
- GIPR (gastric inhibitory polypeptide receptor)
- APOM (apolipoprotein M)
- LRRC19 (leucine rich repeat containing 19)
- MOB3C (MOB kinase activator 3C)
- SLC26A5 (solute carrier family 26 member 5)
- ZNF581 (zinc finger protein 581)
- TRPC3 (transient receptor potential cation channel subfamily C member 3)
- ATP11A (ATPase phospholipid transporting 11A)
- NAT10 (N-acetyltransferase 10)
- UBQLN4 (ubiquilin 4)
- PCDHGA5 (protocadherin gamma subfamily A, 5)
- MYCBPAP (MYCBP associated protein)
- HERPUD1 (homocysteine inducible ER protein with ubiquitin like domain 1)
- THBS2 (thrombospondin 2)
- PCDH9 (protocadherin 9)
- NGEF (neuronal guanine nucleotide exchange factor)
- C2CD2L (C2CD2 like)
- HSH2D (hematopoietic SH2 domain containing)
- ARHGAP33 (Rho GTPase activating protein 33)
- ZSCAN21 (zinc finger and SCAN domain containing 21)
- NEXMIF (neurite extension and migration factor)
- MYL12B (myosin light chain 12B)
- PPM1M (protein phosphatase, Mg2+/Mn2+ dependent 1M)
- ZNF675 (zinc finger protein 675)
- FBXL19 (F-box and leucine rich repeat protein 19)
- EPOP (elongin BC and polycomb repressive complex 2 associated protein)
- FGF18 (fibroblast growth factor 18)
- TMC6 (transmembrane channel like 6)
- TMEM164 (transmembrane protein 164)
- AZIN1 (antizyme inhibitor 1)
- VAV2 (vav guanine nucleotide exchange factor 2)
- AHNAK2 (AHNAK nucleoprotein 2)
- SMOX (spermine oxidase)
- CAPN15 (calpain 15)
- TEPSIN (TEPSIN adaptor related protein complex 4 accessory protein)
- SNX6 (sorting nexin 6)
- SDK1 (sidekick cell adhesion molecule 1)
- CPSF7 (cleavage and polyadenylation specific factor 7)
- SHROOM4 (shroom family member 4)
- SBDS (SBDS ribosome maturation factor)
- KRTDAP (keratinocyte differentiation associated protein)
- MICALL2 (MICAL like 2)
- ZNF582 (zinc finger protein 582)
- ANKRD65 (ankyrin repeat domain 65)
- NPIPA5 (nuclear pore complex interacting protein family member A5)
- GHDC (GH3 domain containing)
- KCTD19 (potassium channel tetramerization domain containing 19)
- WSCD2 (WSC domain sialate O sulfotransferase 2)
- HGH1 (HGH1 cochaperone)
- SRC (SRC proto-oncogene, non-receptor tyrosine kinase)
- NME1 (NME/NM23 nucleoside diphosphate kinase 1)
- GNGT1 (G protein subunit gamma transducin 1)
- UVSSA (UV stimulated scaffold protein A)
- H2BC10 (H2B clustered histone 10)
- INPP4B (inositol polyphosphate-4-phosphatase type II B)
- PFN1 (profilin 1)
- ZNF689 (zinc finger protein 689)
- GAR1 (GAR1 ribonucleoprotein)
- TEKT3 (tektin 3)
- LNP1 (leukemia NUP98 fusion partner 1)
- VSTM4 (V-set and transmembrane domain containing 4)
- RPL23A (ribosomal protein L23a)
- ARHGEF1 (Rho guanine nucleotide exchange factor 1)
- COPG1 (coat protein complex I subunit gamma 1)
- KIF14 (kinesin family member 14)
- PCBD1 (pterin-4 alpha-carbinolamine dehydratase 1)
- ILF2 (interleukin enhancer binding factor 2)
- OGDHL (oxoglutarate dehydrogenase L)
- HNRNPAB (heterogeneous nuclear ribonucleoprotein A/B)
- FAT3 (FAT atypical cadherin 3)
- DNPH1 (2'-deoxynucleoside 5'-phosphate N-hydrolase 1)
- ZNF233 (zinc finger protein 233)
- UROD (uroporphyrinogen decarboxylase)
- UBXN6 (UBX domain protein 6)
- ETHE1 (ETHE1 persulfide dioxygenase)
- ZNF189 (zinc finger protein 189)
- TRMT1 (tRNA methyltransferase 1)
- CERS5 (ceramide synthase 5)
- KCNN2 (potassium calcium-activated channel subfamily N member 2)
- TRANK1 (tetratricopeptide repeat and ankyrin repeat containing 1)
- KDF1 (keratinocyte differentiation factor 1)
- NDUFB8 (NADH:ubiquinone oxidoreductase subunit B8)
